# AZD-8055_SW480

Organism: Homo sapiens
Source: Harmonizome dataset Tahoe Therapeutics Tahoe 100M Perturbation Atlas
Set type: drug perturbation
Association: gene-drug perturbation associations by differential expression of gene following drug perturbation
Measurement: gene expression by RNA-seq

AZD-8055 perturbation in SW480 cell line (Tahoe Therapeutics)

Increased expression (100):
- ROBO2 (roundabout guidance receptor 2)
- NKD1 (NKD inhibitor of Wnt signaling pathway 1)
- DCBLD2 (discoidin, CUB and LCCL domain containing 2)
- NFAT5 (nuclear factor of activated T cells 5)
- HSPA8 (heat shock protein family A (Hsp70) member 8)
- ASPH (aspartate beta-hydroxylase)
- RPS6 (ribosomal protein S6)
- AKAP12 (A-kinase anchoring protein 12)
- SPATA13 (spermatogenesis associated 13)
- DST (dystonin)
- ITGA2 (integrin subunit alpha 2)
- RPS2 (ribosomal protein S2)
- LMO7 (LIM domain 7)
- EEF1A1 (eukaryotic translation elongation factor 1 alpha 1)
- TPT1 (tumor protein, translationally-controlled 1)
- EEF2 (eukaryotic translation elongation factor 2)
- TBC1D8 (TBC1 domain family member 8)
- RPL26 (ribosomal protein L26)
- PLEC (plectin)
- FRMD5 (FERM domain containing 5)
- HSP90AB1 (heat shock protein 90 alpha family class B member 1)
- SERPINE1 (serpin family E member 1)
- NPM1 (nucleophosmin 1)
- IGF2BP2 (insulin like growth factor 2 mRNA binding protein 2)
- RPL7 (ribosomal protein L7)
- DSPP (dentin sialophosphoprotein)
- BACE2 (beta-secretase 2)
- RPS8 (ribosomal protein S8)
- RPS12 (ribosomal protein S12)
- HIVEP2 (HIVEP zinc finger 2)
- CCND1 (cyclin D1)
- ANKRD28 (ankyrin repeat domain 28)
- YAP1 (Yes1 associated transcriptional regulator)
- NTSR1 (neurotensin receptor 1)
- EMP1 (epithelial membrane protein 1)
- TEAD1 (TEA domain transcription factor 1)
- SERINC5 (serine incorporator 5)
- ANO1 (anoctamin 1)
- HNRNPA1 (heterogeneous nuclear ribonucleoprotein A1)
- SYT1 (synaptotagmin 1)
- ITGA6 (integrin subunit alpha 6)
- MT2A (metallothionein 2A)
- MBNL2 (muscleblind like splicing regulator 2)
- RPL12 (ribosomal protein L12)
- HERC4 (HECT and RLD domain containing E3 ubiquitin protein ligase 4)
- CTSB (cathepsin B)
- EZR (ezrin)
- SH3D19 (SH3 domain containing 19)
- ATXN1 (ataxin 1)
- SVIL (supervillin)
- CDK6 (cyclin dependent kinase 6)
- SEPTIN9 (septin 9)
- CDCP1 (CUB domain containing protein 1)
- RPS13 (ribosomal protein S13)
- MSN (moesin)
- SKAP1 (src kinase associated phosphoprotein 1)
- EEPD1 (endonuclease/exonuclease/phosphatase family domain containing 1)
- SLC2A3 (solute carrier family 2 member 3)
- NPAS2 (neuronal PAS domain protein 2)
- TNS3 (tensin 3)
- MACF1 (microtubule actin crosslinking factor 1)
- ITPR2 (inositol 1,4,5-trisphosphate receptor type 2)
- RPL3 (ribosomal protein L3)
- DOCK4 (dedicator of cytokinesis 4)
- GOLGB1 (golgin B1)
- ZFP36L1 (ZFP36 like 1 zinc finger CCCH-type)
- RPS17 (ribosomal protein S17)
- PABPC1 (poly(A) binding protein cytoplasmic 1)
- RPS23 (ribosomal protein S23)
- EIF4G2 (eukaryotic translation initiation factor 4 gamma 2)
- MYO1E (myosin IE)
- ZBTB20 (zinc finger and BTB domain containing 20)
- RFX3 (regulatory factor X3)
- SLC38A2 (solute carrier family 38 member 2)
- KTN1 (kinectin 1)
- DUSP6 (dual specificity phosphatase 6)
- HSP90AA1 (heat shock protein 90 alpha family class A member 1)
- IPO7 (importin 7)
- RACK1 (receptor for activated C kinase 1)
- CLIP2 (CAP-Gly domain containing linker protein 2)
- RPL37 (ribosomal protein L37)
- ACTN1 (actinin alpha 1)
- RABGEF1 (RAB guanine nucleotide exchange factor 1)
- SNX9 (sorting nexin 9)
- RPS18 (ribosomal protein S18)
- NDRG1 (N-myc downstream regulated 1)
- EHBP1 (EH domain binding protein 1)
- SLC5A3 (solute carrier family 5 member 3)
- MYCBP2 (MYC binding protein 2)
- COBL (cordon-bleu WH2 repeat protein)
- HUWE1 (HECT, UBA and WWE domain containing E3 ubiquitin protein ligase 1)
- YBX3 (Y-box binding protein 3)
- SMARCC1 (SWI/SNF related BAF chromatin remodeling complex subunit C1)
- SMAD3 (SMAD family member 3)
- RPL5 (ribosomal protein L5)
- HMGA1 (high mobility group AT-hook 1)
- MCC (MCC regulator of Wnt signaling pathway)
- ASAP1 (ArfGAP with SH3 domain, ankyrin repeat and PH domain 1)
- EIF3A (eukaryotic translation initiation factor 3 subunit A)
- RPS3 (ribosomal protein S3)

Decreased expression (100):
- DIAPH3 (diaphanous related formin 3)
- ANLN (anillin, actin binding protein)
- HSPA5 (heat shock protein family A (Hsp70) member 5)
- PTMA (prothymosin alpha)
- SMC4 (structural maintenance of chromosomes 4)
- TOP2A (DNA topoisomerase II alpha)
- HNRNPA2B1 (heterogeneous nuclear ribonucleoprotein A2/B1)
- CDH13 (cadherin 13)
- HSP90B1 (heat shock protein 90 beta family member 1)
- SYK (spleen associated tyrosine kinase)
- VCL (vinculin)
- HMGB1 (high mobility group box 1)
- MKI67 (marker of proliferation Ki-67)
- CDKAL1 (CDKAL1 threonylcarbamoyladenosine tRNA methylthiotransferase)
- TUBB (tubulin beta class I)
- KRT8 (keratin 8)
- TMSB10 (thymosin beta 10)
- GARS1 (glycyl-tRNA synthetase 1)
- OGA (O-GlcNAcase)
- NUCKS1 (nuclear casein kinase and cyclin dependent kinase substrate 1)
- RRM2 (ribonucleotide reductase regulatory subunit M2)
- HMGB2 (high mobility group box 2)
- PGK1 (phosphoglycerate kinase 1)
- PCLO (piccolo presynaptic cytomatrix protein)
- GNAS (GNAS complex locus)
- ARL6IP1 (ARL6 interacting reticulophagy regulator 1)
- OSBPL3 (oxysterol binding protein like 3)
- TPX2 (TPX2 microtubule nucleation factor)
- HNRNPH1 (heterogeneous nuclear ribonucleoprotein H1)
- KPNB1 (karyopherin subunit beta 1)
- TFRC (transferrin receptor)
- POLR2A (RNA polymerase II subunit A)
- H1-0 (H1.0 linker histone)
- CD46 (CD46 molecule)
- CENPF (centromere protein F)
- ECT2 (epithelial cell transforming 2)
- MYL12B (myosin light chain 12B)
- APOLD1 (apolipoprotein L domain containing 1)
- DLG1 (discs large MAGUK scaffold protein 1)
- EZH2 (enhancer of zeste 2 polycomb repressive complex 2 subunit)
- BIRC6 (baculoviral IAP repeat containing 6)
- XPO1 (exportin 1)
- SCD (stearoyl-CoA desaturase)
- SGO2 (shugoshin 2)
- ATAD2 (ATPase family AAA domain containing 2)
- DDIT4 (DNA damage inducible transcript 4)
- IER3 (immediate early response 3)
- COG5 (component of oligomeric golgi complex 5)
- ADGRL2 (adhesion G protein-coupled receptor L2)
- NCAPG2 (non-SMC condensin II complex subunit G2)
- ASNS (asparagine synthetase (glutamine-hydrolyzing))
- NSD2 (nuclear receptor binding SET domain protein 2)
- TMEM41B (transmembrane protein 41B)
- MIS18BP1 (MIS18 binding protein 1)
- NHSL1 (NHS like 1)
- RUNX2 (RUNX family transcription factor 2)
- CENPE (centromere protein E)
- TNFRSF10B (TNF receptor superfamily member 10b)
- CDK8 (cyclin dependent kinase 8)
- ARF4 (ARF GTPase 4)
- RFC3 (replication factor C subunit 3)
- RAD21 (RAD21 cohesin complex component)
- INTS6 (integrator complex subunit 6)
- MAP4 (microtubule associated protein 4)
- FANCI (FA complementation group I)
- DEK (DEK proto-oncogene)
- ZMYM2 (zinc finger MYM-type containing 2)
- KIF4A (kinesin family member 4A)
- AP3B1 (adaptor related protein complex 3 subunit beta 1)
- GMDS (GDP-mannose 4,6-dehydratase)
- WDR45B (WD repeat domain 45B)
- CEP95 (centrosomal protein 95)
- EIF2S2 (eukaryotic translation initiation factor 2 subunit beta)
- GAPDH (glyceraldehyde-3-phosphate dehydrogenase)
- KDM3A (lysine demethylase 3A)
- GRIN2B (glutamate ionotropic receptor NMDA type subunit 2B)
- VDAC1 (voltage dependent anion channel 1)
- POLA1 (DNA polymerase alpha 1, catalytic subunit)
- IARS1 (isoleucyl-tRNA synthetase 1)
- FOSL1 (FOS like 1, AP-1 transcription factor subunit)
- MTF2 (metal response element binding transcription factor 2)
- FNDC3B (fibronectin type III domain containing 3B)
- ABLIM1 (actin binding LIM protein 1)
- SMCHD1 (structural maintenance of chromosomes flexible hinge domain containing 1)
- TNNC1 (troponin C1, slow skeletal and cardiac type)
- RIMS2 (regulating synaptic membrane exocytosis 2)
- TENT4A (terminal nucleotidyltransferase 4A)
- LUC7L3 (LUC7 like 3 pre-mRNA splicing factor)
- ZNF292 (zinc finger protein 292)
- SLC25A36 (solute carrier family 25 member 36)
- YWHAB (tyrosine 3-monooxygenase/tryptophan 5-monooxygenase activation protein beta)
- WDFY2 (WD repeat and FYVE domain containing 2)
- THOC2 (THO complex subunit 2)
- HELLS (helicase, lymphoid specific)
- RAB6A (RAB6A, member RAS oncogene family)
- SDK1 (sidekick cell adhesion molecule 1)
- CAPZA1 (capping actin protein of muscle Z-line subunit alpha 1)
- CENPK (centromere protein K)
- PAN3 (poly(A) specific ribonuclease subunit PAN3)
- MAP1B (microtubule associated protein 1B)
